# LJP006 MDAMB231 3H-mitoxantrone-3.33

Organism: Homo sapiens
Source: Enrichr library LINCS L1000 Chem Pert
Set type: genes differentially expressed after treatment with a drug or compound
Resource: https://clue.io/

Up-regulated or higher (46):
ABLIM1, ACSM3, ADGRG1, ARF3, ASNS, BBLN, CDH2, COL11A1, CPVL, DIRAS3, DNAJC12, EIF5A, FN1, GATM, GPX3, GREM1, HOXC10, HOXC6, IGFBP5, KRT81, LIMS1, LXN, NME4, NR1H2, NRCAM,
NTS, NUPR1, PAN2, PBXIP1, PKIA, PLPPR1, PLS3, R3HDM4, SDC2, SELL, SHC1, SLC7A5, SOX4, TFPI2, THY1, TNNT1, TSPAN13, TSPAN7, TUSC3, TWF1, UCP2

Down-regulated or lower (127):
ABCA8 ADO ADRB2 AHNAK2 AHR ALAS1 ALDH1A3 ANXA3 ARL4C ARMCX1 ATP1A2 B4GALT5 BTG2 C1orf116 CCL5 CCNE2 CCNF CD24 CDC42EP4 CDCA4 CDKN1B CEACAM5 CEACAM6 CH25H CITED2
CRISP3 CXCL13 CYP1B1 DCLK1 DDIT4 DLC1 DUSP4 DUSP5 DUSP6 EFNB2 EGR2 EIF5 ELF3 EMP1 EPHA2 EPHA3 EREG ETS2 FABP5 FASTKD5 FHL2 FMO2 FOSL1 FRZB FUT8
FZD7 GEM GSPT2 GUSBP11 HES1 HOXA10 IER2 IER3 IER5 IGHD IGKV1-5 IGKV4-1 IGLV2-23 IGLV3-19 IL32 IRS2 JAG1 JCHAIN JUN KLF10 KLF6 KLF9 KRT14 KRT15 KRT19
LTF LUM MCL1 MFAP4 MGP MOXD1 MYC MYH11 NEFH NFIL3 NFKBIA NIBAN1 NR2F1 NR4A2 OLFM4 PDP1 PHLDA1 PLAGL2 PLEKHM1 PLK2 PTGDS PTGER4 PTX3 RCOR1 RFTN1
RGS1 RHOB SCGB2A2 SERTAD2 SIK1 SIRT3 SMAD3 SMAD7 SNAI2 SOX9 SPRY2 SUV39H1 TACSTD2 TENT5A TGFBR3 TIPARP TM4SF1 TNFAIP3 TPSAB1 TPSB2 TUBA4A TUBB4B WEE1 WLS ZC3H12A
ZFAND5 ZFP36L1
